nifenazone-1439
Homo sapiens, Harmonizome dataset CMAP Signatures of Differentially Expressed Genes for Small Molecules

Set type: small molecule perturbation
Association: gene-small molecule associations by differential expression of gene following small molecule perturbation
Measurement: gene expression by microarray

Increased expression (97):
ACOT11, ADA2, ADAM10, ALKBH4, ARIH2, ATP6V1C1, ATRX, BSCL2, BSDC1, CANT1, CC2D1A, CCNJ, CLTA, CNOT8, CR1, CRTC1, CUL4B, CWF19L1, CXCR2, CYP20A1, DCAF8, DENND4A, DIP2C, DUS2, EIF4G3,
ELF2, EPHX1, EPX, FAM174C, FAM76A, FCGR2B, FGL1, GEMIN4, GLS, GSTZ1, H2AZ2, H4C11, HDAC7, HIRA, HP1BP3, IGHMBP2, IL18, INPP4A, KCNC3, KCTD20, KCTD3, KLHL21, KRT86, LILRB2, LTB4R,
MAPK1, MED18, MLC1, MVK, MYO1C, MYOC, NRP1, PAK4, PDGFB, PICALM, PIGR, PIK3CG, PLCD1, PLD1, PLSCR1, PSD4, PTDSS2, PTK2, SHFL, SLC15A2, SMPD2, SMYD5, SRSF7, SSH3, ST3GAL2,
STAC, TACC1, THNSL2, TLR4, TSFM, TSSC4, TTLL4, UBA6, UBE2D1, UBE4B, UBL3, URI1, VAC14, VPS13D, VWA8, XPNPEP3, XRCC4, YWHAZ, ZC3H12A, ZC4H2, ZKSCAN3, ZNF185

Decreased expression (100):
ADM, WT1-AS, KCNMB1, SSNA1, TINF2, PUS7L, CFAP74, ZBTB48, RNASEL, BICRA, FAM50B, GATC, FBXL15, SETD1B, AXIN1, C1GALT1, PAFAH1B3, CDK6, KLF2, H2AC25, EDAR, RIPK1, PUDP, TPRA1, PHLDA3,
DEXI, ZNF778, TRPC4AP, RNF141, MLPH, PRPH, TERT, SCN10A, DDX31, LY6E, LCT, DECR2, CCNP, AMPD2, KLF13, IGFLR1, G6PD, ECSIT, H2BC7, E4F1, DHX38, HAAO, HLA-DMB, FBXL6, RBBP5,
ADAM23, VILL, DPH2, XDH, MTERF4, SNTA1, PRKAB2, AAAS, PHLDA2, GRM4, C2orf42, IGKV1D-13, RFPL3, NSD1, NOL6, AMT, POLE, CRYM, GRPR, APOC4, CETN1, PTPN4, PIK3R2, XAF1, TMEM134,
KCNS1, HP, YWHAH-AS1, MFSD12, CENPT, DRD5, NUDT6, CHRNA2, ZNHIT2, ADAP2, NPPA, MUL1, GALNT11, BANP, NECTIN2, DBF4, FHIP2B, BAHD1, SRBD1, AQP2, FANCF, FGF4, SKI, CCNT1, LENEP
